# BRD-K46056750_AZD-7762_A375_24_h_1.11_um

Organism: Homo sapiens
Source: Harmonizome dataset LINCS L1000 CMAP Signatures of Differentially Expressed Genes for Small Molecules
Set type: small molecule perturbation
Association: gene-small molecule associations by differential expression of gene following small molecule perturbation
Measurement: gene expression by L1000 assay

Increased expression (109):
- BCL3 (BCL3 transcription coactivator)
- INHBB (inhibin subunit beta B)
- PTN (pleiotrophin)
- TP53I3 (tumor protein p53 inducible protein 3)
- RRAD (RRAD, Ras related glycolysis inhibitor and calcium channel regulator)
- GADD45A (growth arrest and DNA damage inducible alpha)
- OLFML2A (olfactomedin like 2A)
- GOLGA8B (golgin A8 family member B)
- SNHG32 (small nucleolar RNA host gene 32)
- TNFAIP3 (TNF alpha induced protein 3)
- SAT1 (spermidine/spermine N1-acetyltransferase 1)
- ACTA2 (actin alpha 2, smooth muscle)
- DYRK3 (dual specificity tyrosine phosphorylation regulated kinase 3)
- NEAT1 (nuclear paraspeckle assembly transcript 1)
- PMAIP1 (phorbol-12-myristate-13-acetate-induced protein 1)
- DNAJB2 (DnaJ heat shock protein family (Hsp40) member B2)
- PRUNE2 (prune homolog 2 with BCH domain)
- BIRC3 (baculoviral IAP repeat containing 3)
- REV3L (REV3 like, DNA directed polymerase zeta catalytic subunit)
- ABAT (4-aminobutyrate aminotransferase)
- RSRP1 (arginine and serine rich protein 1)
- ICAM1 (intercellular adhesion molecule 1)
- IER5 (immediate early response 5)
- NR4A3 (nuclear receptor subfamily 4 group A member 3)
- ASNS (asparagine synthetase (glutamine-hydrolyzing))
- DDIT3 (DNA damage inducible transcript 3)
- BCL6 (BCL6 transcription repressor)
- LETMD1 (LETM1 domain containing 1)
- FOSB (FosB proto-oncogene, AP-1 transcription factor subunit)
- ASS1 (argininosuccinate synthase 1)
- PHLDA3 (pleckstrin homology like domain family A member 3)
- TIGAR (TP53 induced glycolysis regulatory phosphatase)
- NINJ1 (ninjurin 1)
- ATF3 (activating transcription factor 3)
- TAF1D (TATA-box binding protein associated factor, RNA polymerase I subunit D)
- RAB11FIP2 (RAB11 family interacting protein 2)
- PTGS1 (prostaglandin-endoperoxide synthase 1)
- HLA-DQA1 (major histocompatibility complex, class II, DQ alpha 1)
- SLC30A1 (solute carrier family 30 member 1)
- DDB2 (damage specific DNA binding protein 2)
- EPS8L2 (EPS8 signaling adaptor L2)
- RELB (RELB proto-oncogene, NF-kB subunit)
- BAX (BCL2 associated X, apoptosis regulator)
- IRS2 (insulin receptor substrate 2)
- CEBPB (CCAAT enhancer binding protein beta)
- PIK3IP1 (phosphoinositide-3-kinase interacting protein 1)
- GDF15 (growth differentiation factor 15)
- CCN1 (cellular communication network factor 1)
- ZMAT3 (zinc finger matrin-type 3)
- TAP1 (transporter 1, ATP binding cassette subfamily B member)
- ATF4 (activating transcription factor 4)
- INPP5D (inositol polyphosphate-5-phosphatase D)
- JUN (Jun proto-oncogene, AP-1 transcription factor subunit)
- TRIM22 (tripartite motif containing 22)
- DUSP14 (dual specificity phosphatase 14)
- BHLHE41 (basic helix-loop-helix family member e41)
- IFRD1 (interferon related developmental regulator 1)
- JUND (JunD proto-oncogene, AP-1 transcription factor subunit)
- OPTN (optineurin)
- NR4A2 (nuclear receptor subfamily 4 group A member 2)
- 1060P11.3
- PLCB4 (phospholipase C beta 4)
- XPC (XPC complex subunit, DNA damage recognition and repair factor)
- FDXR (ferredoxin reductase)
- NOTCH1 (notch receptor 1)
- TRIAP1 (TP53 regulated inhibitor of apoptosis 1)
- RPS27L (ribosomal protein S27 like)
- TMT1A (thiol methyltransferase 1A)
- COL4A5 (collagen type IV alpha 5 chain)
- PELI1 (pellino E3 ubiquitin protein ligase 1)
- MTSS1 (MTSS I-BAR domain containing 1)
- CXCL13 (C-X-C motif chemokine ligand 13)
- INPP1 (inositol polyphosphate-1-phosphatase)
- NFKB2 (nuclear factor kappa B subunit 2)
- JUNB (JunB proto-oncogene, AP-1 transcription factor subunit)
- MDM2 (MDM2 proto-oncogene)
- SOX9 (SRY-box transcription factor 9)
- PTP4A1 (protein tyrosine phosphatase 4A1)
- PAN2 (poly(A) specific ribonuclease subunit PAN2)
- TNFRSF10B (TNF receptor superfamily member 10b)
- TNFSF4 (TNF superfamily member 4)
- STK38L (serine/threonine kinase 38 like)
- NUPR1 (nuclear protein 1, transcriptional regulator)
- H2AC6 (H2A clustered histone 6)
- RSL1D1 (ribosomal L1 domain containing 1)
- ANKRA2 (ankyrin repeat family A member 2)
- H2BC5 (H2B clustered histone 5)
- COL9A2 (collagen type IX alpha 2 chain)
- NFKBIA (NFKB inhibitor alpha)
- CFB (complement factor B)
- SOD2 (superoxide dismutase 2)
- SESN1 (sestrin 1)
- P4HTM (prolyl 4-hydroxylase, transmembrane)
- EGR1 (early growth response 1)
- DUSP1 (dual specificity phosphatase 1)
- KIZ (kizuna centrosomal protein)
- EFNA1 (ephrin A1)
- ISG20 (interferon stimulated exonuclease gene 20)
- PTBP2 (polypyrimidine tract binding protein 2)
- NR4A1 (nuclear receptor subfamily 4 group A member 1)
- FILIP1L (filamin A interacting protein 1 like)
- CDKN1A (cyclin dependent kinase inhibitor 1A)
- BTG2 (BTG anti-proliferation factor 2)
- PPP1R15A (protein phosphatase 1 regulatory subunit 15A)
- H2BC12 (H2B clustered histone 12)
- PGGHG (protein-glucosylgalactosylhydroxylysine glucosidase)
- PLXNB2 (plexin B2)
- FAS (Fas cell surface death receptor)
- PEG3 (paternally expressed 3)

Decreased expression (106):
- ANP32E (acidic nuclear phosphoprotein 32 family member E)
- ANXA1 (annexin A1)
- AQP3 (aquaporin 3 (Gill blood group))
- ASF1B (anti-silencing function 1B histone chaperone)
- ASPM (assembly factor for spindle microtubules)
- AURKB (aurora kinase B)
- BIRC5 (baculoviral IAP repeat containing 5)
- BRCA1 (BRCA1 DNA repair associated)
- BUB1 (BUB1 mitotic checkpoint serine/threonine kinase)
- CBFB (core-binding factor subunit beta)
- CBX1 (chromobox 1)
- CCNA2 (cyclin A2)
- CCND1 (cyclin D1)
- CCNF (cyclin F)
- CD24 (CD24 molecule)
- CDC25A (cell division cycle 25A)
- CDC6 (cell division cycle 6)
- CDK1 (cyclin dependent kinase 1)
- CEACAM6 (CEA cell adhesion molecule 6)
- CENPF (centromere protein F)
- CENPU (centromere protein U)
- CEP55 (centrosomal protein 55)
- CLC (Charcot-Leyden crystal galectin)
- COL4A2 (collagen type IV alpha 2 chain)
- CXCL14 (C-X-C motif chemokine ligand 14)
- DCK (deoxycytidine kinase)
- DKK1 (dickkopf Wnt signaling pathway inhibitor 1)
- DLGAP5 (DLG associated protein 5)
- DNASE1L3 (deoxyribonuclease 1L3)
- DPYSL2 (dihydropyrimidinase like 2)
- DTL (denticleless E3 ubiquitin protein ligase adapter)
- EFHD1 (EF-hand domain family member D1)
- FAM3C (FAM3 metabolism regulating signaling molecule C)
- FEN1 (flap structure-specific endonuclease 1)
- FSTL1 (follistatin like 1)
- FZD7 (frizzled class receptor 7)
- GINS1 (GINS complex subunit 1)
- GINS2 (GINS complex subunit 2)
- HELLS (helicase, lymphoid specific)
- HMGA2 (high mobility group AT-hook 2)
- HMGB1 (high mobility group box 1)
- HOPX (HOP homeobox)
- HPGD (15-hydroxyprostaglandin dehydrogenase)
- IGFBP1 (insulin like growth factor binding protein 1)
- IMPA2 (inositol monophosphatase 2)
- ITGA6 (integrin subunit alpha 6)
- ITGB6 (integrin subunit beta 6)
- KCTD12 (potassium channel tetramerization domain containing 12)
- KIF11 (kinesin family member 11)
- KIF15 (kinesin family member 15)
- KIF18B (kinesin family member 18B)
- KIF20A (kinesin family member 20A)
- KIF23 (kinesin family member 23)
- LIN28A (lin-28 RNA binding posttranscriptional regulator A)
- LMNB1 (lamin B1)
- LPCAT1 (lysophosphatidylcholine acyltransferase 1)
- MAD2L1 (mitotic arrest deficient 2 like 1)
- MALL (mal, T cell differentiation protein like)
- MCM10 (minichromosome maintenance 10 replication initiation factor)
- MCM3 (minichromosome maintenance complex component 3)
- MCM4 (minichromosome maintenance complex component 4)
- MCM5 (minichromosome maintenance complex component 5)
- MCM6 (minichromosome maintenance complex component 6)
- MELK (maternal embryonic leucine zipper kinase)
- MKI67 (marker of proliferation Ki-67)
- MMP1 (matrix metallopeptidase 1)
- MMP12 (matrix metallopeptidase 12)
- MYBL2 (MYB proto-oncogene like 2)
- NCAPG (non-SMC condensin I complex subunit G)
- NCAPG2 (non-SMC condensin II complex subunit G2)
- NEIL3 (nei like DNA glycosylase 3)
- NES (nestin)
- NETO2 (neuropilin and tolloid like 2)
- NRGN (neurogranin)
- OIP5 (Opa interacting protein 5)
- PCLAF (PCNA clamp associated factor)
- PI3 (peptidase inhibitor 3)
- PLBD1 (phospholipase B domain containing 1)
- POLE2 (DNA polymerase epsilon 2, accessory subunit)
- RAD51 (RAD51 recombinase)
- RRM2 (ribonucleotide reductase regulatory subunit M2)
- S100A7 (S100 calcium binding protein A7)
- S100A8 (S100 calcium binding protein A8)
- S100A9 (S100 calcium binding protein A9)
- SFN (stratifin)
- SHCBP1 (SHC binding and spindle associated 1)
- SPARC (secreted protein acidic and cysteine rich)
- SPARCL1 (SPARC like 1)
- SPC25 (SPC25 component of NDC80 kinetochore complex)
- SRSF2 (serine and arginine rich splicing factor 2)
- STMN1 (stathmin 1)
- SUV39H1 (SUV39H1 histone lysine methyltransferase)
- TACC1 (transforming acidic coiled-coil containing protein 1)
- TACSTD2 (tumor associated calcium signal transducer 2)
- TIAM1 (TIAM Rac1 associated GEF 1)
- TIMELESS (timeless circadian regulator)
- TIMP3 (TIMP metallopeptidase inhibitor 3)
- TM4SF1 (transmembrane 4 L six family member 1)
- TMEM109 (transmembrane protein 109)
- TMPO (thymopoietin)
- TPM4 (tropomyosin 4)
- TSPAN13 (tetraspanin 13)
- TUBB (tubulin beta class I)
- TUBB6 (tubulin beta 6 class V)
- VRK1 (VRK serine/threonine kinase 1)
- YKT6 (YKT6 vesicular SNARE protein)
